# CPC006 SNUC5 6H-dc-45-a2-11.1

Organism: Homo sapiens
Source: Enrichr library LINCS L1000 Chem Pert
Set type: genes differentially expressed after treatment with a drug or compound
Resource: https://clue.io/

Up-regulated or higher (121):
- ACOT9 (acyl-CoA thioesterase 9)
- ADGRB3 (adhesion G protein-coupled receptor B3)
- AFF1 (ALF transcription elongation factor 1)
- AKR1C1 (aldo-keto reductase family 1 member C1)
- AKT3 (AKT serine/threonine kinase 3)
- ALPG (alkaline phosphatase, germ cell)
- ANK2 (ankyrin 2)
- ANKRD26 (ankyrin repeat domain 26)
- AP1S1 (adaptor related protein complex 1 subunit sigma 1)
- AP2S1 (adaptor related protein complex 2 subunit sigma 1)
- APOE (apolipoprotein E)
- ARHGAP22 (Rho GTPase activating protein 22)
- ARHGAP35 (Rho GTPase activating protein 35)
- ARL6IP1 (ARL6 interacting reticulophagy regulator 1)
- ASGR2 (asialoglycoprotein receptor 2)
- ATG12 (autophagy related 12)
- ATG16L1 (autophagy related 16 like 1)
- ATP5F1D (ATP synthase F1 subunit delta)
- ATP9A (ATPase phospholipid transporting 9A)
- ATXN7L1 (ataxin 7 like 1)
- BCAP29 (B cell receptor associated protein 29)
- BFAR (bifunctional apoptosis regulator)
- BID (BH3 interacting domain death agonist)
- BRCA2 (BRCA2 DNA repair associated)
- C6orf62 (chromosome 6 open reading frame 62)
- CACNA1I (calcium voltage-gated channel subunit alpha1 I)
- CAND1 (cullin associated and neddylation dissociated 1)
- CAND2 (cullin associated and neddylation dissociated 2 (putative))
- CBLB (Cbl proto-oncogene B)
- CCNB1 (cyclin B1)
- CD40 (CD40 molecule)
- CD55 (CD55 molecule (Cromer blood group))
- CDK10 (cyclin dependent kinase 10)
- CHAD (chondroadherin)
- CHRD (chordin)
- CHUK (component of inhibitor of nuclear factor kappa B kinase complex)
- CIB2 (calcium and integrin binding family member 2)
- CLDN7 (claudin 7)
- COL4A3 (collagen type IV alpha 3 chain)
- CRB1 (crumbs cell polarity complex component 1)
- CSTF1 (cleavage stimulation factor subunit 1)
- CYP2A7P1 (cytochrome P450 family 2 subfamily A member 7 pseudogene 1)
- CYP2D6 (cytochrome P450 family 2 subfamily D member 6 (gene/pseudogene))
- DENND2D (DENN domain containing 2D)
- DLG1 (discs large MAGUK scaffold protein 1)
- DLG3 (discs large MAGUK scaffold protein 3)
- DLG4 (discs large MAGUK scaffold protein 4)
- DUSP3 (dual specificity phosphatase 3)
- DUSP7 (dual specificity phosphatase 7)
- DYNC1LI2 (dynein cytoplasmic 1 light intermediate chain 2)
- ECHDC1 (ethylmalonyl-CoA decarboxylase 1)
- EGFR (epidermal growth factor receptor)
- EPB41L3 (erythrocyte membrane protein band 4.1 like 3)
- ERBB3 (erb-b2 receptor tyrosine kinase 3)
- ERG28 (ergosterol biosynthesis 28 homolog)
- FAM234B (family with sequence similarity 234 member B)
- FGA (fibrinogen alpha chain)
- FMO2 (flavin containing dimethylaniline monoxygenase 2)
- FPGS (folylpolyglutamate synthase)
- FPR3 (formyl peptide receptor 3)
- GAPDH (glyceraldehyde-3-phosphate dehydrogenase)
- GDI2 (GDP dissociation inhibitor 2)
- GLP2R (glucagon like peptide 2 receptor)
- GNAT1 (G protein subunit alpha transducin 1)
- GOLGA2 (golgin A2)
- H2AC11 (H2A clustered histone 11)
- HACD3 (3-hydroxyacyl-CoA dehydratase 3)
- HCG4B (HLA complex group 4B)
- HIF3A (hypoxia inducible factor 3 subunit alpha)
- IDH2 (isocitrate dehydrogenase (NADP(+)) 2)
- IFNA14 (interferon alpha 14)
- IFNA2 (interferon alpha 2)
- IFRD1 (interferon related developmental regulator 1)
- IPO9 (importin 9)
- ITGB3 (integrin subunit beta 3)
- ITM2B (integral membrane protein 2B)
- KCNC3 (potassium voltage-gated channel subfamily C member 3)
- KDR (kinase insert domain receptor)
- KLHL25 (kelch like family member 25)
- KPNA6 (karyopherin subunit alpha 6)
- KRT32 (keratin 32)
- KRT34 (keratin 34)
- LARP1 (La ribonucleoprotein 1, translational regulator)
- LHX1 (LIM homeobox 1)
- MAP3K3 (mitogen-activated protein kinase kinase kinase 3)
- MAP4K5 (mitogen-activated protein kinase kinase kinase kinase 5)
- MAPRE3 (microtubule associated protein RP/EB family member 3)
- MIS18A (MIS18 kinetochore protein A)
- MKNK1 (MAPK interacting serine/threonine kinase 1)
- MOG (myelin oligodendrocyte glycoprotein)
- NR4A3 (nuclear receptor subfamily 4 group A member 3)
- NUBP2 (NUBP iron-sulfur cluster assembly factor 2, cytosolic)
- OR10J1 (olfactory receptor family 10 subfamily J member 1)
- OR1D2 (olfactory receptor family 1 subfamily D member 2)
- P2RY13 (purinergic receptor P2Y13)
- PACRG (parkin coregulated)
- PGGHG (protein-glucosylgalactosylhydroxylysine glucosidase)
- PGRMC1 (progesterone receptor membrane component 1)
- PMAIP1 (phorbol-12-myristate-13-acetate-induced protein 1)
- PNOC (prepronociceptin)
- PPP1R9A (protein phosphatase 1 regulatory subunit 9A)
- PRLR (prolactin receptor)
- RAB11FIP2 (RAB11 family interacting protein 2)
- RAD51B (RAD51 paralog B)
- RBM6 (RNA binding motif protein 6)
- RETREG2 (reticulophagy regulator family member 2)
- REX1BD (required for excision 1-B domain containing)
- SEC61A2 (SEC61 translocon subunit alpha 2)
- SNHG20 (small nucleolar RNA host gene 20)
- SNTB2 (syntrophin beta 2)
- SPICE1 (spindle and centriole associated protein 1)
- SPR (sepiapterin reductase)
- TAFAZZIN (tafazzin, phospholipid-lysophospholipid transacylase)
- TPI1 (triosephosphate isomerase 1)
- WDR26 (WD repeat domain 26)
- XBP1 (X-box binding protein 1)
- ZNF148 (zinc finger protein 148)
- ZNF787 (zinc finger protein 787)
- ZSCAN12 (zinc finger and SCAN domain containing 12)
- ZW10 (zw10 kinetochore protein)
- ZYX (zyxin)

Down-regulated or lower (109):
- ABCC5 (ATP binding cassette subfamily C member 5)
- ABHD17A (abhydrolase domain containing 17A, depalmitoylase)
- ADCY9 (adenylate cyclase 9)
- ADGRE5 (adhesion G protein-coupled receptor E5)
- AK2 (adenylate kinase 2)
- AKAP13 (A-kinase anchoring protein 13)
- ALDOA (aldolase, fructose-bisphosphate A)
- ANKRA2 (ankyrin repeat family A member 2)
- ANP32E (acidic nuclear phosphoprotein 32 family member E)
- AOX1 (aldehyde oxidase 1)
- APIP (APAF1 interacting protein)
- APOE (apolipoprotein E)
- ARHGAP29 (Rho GTPase activating protein 29)
- ARHGAP33 (Rho GTPase activating protein 33)
- ARMH3 (armadillo like helical domain containing 3)
- ARPC2 (actin related protein 2/3 complex subunit 2)
- ASIC3 (acid sensing ion channel subunit 3)
- ATF5 (activating transcription factor 5)
- ATP1B1 (ATPase Na+/K+ transporting subunit beta 1)
- ATP2B1 (ATPase plasma membrane Ca2+ transporting 1)
- ATRAID (all-trans retinoic acid induced differentiation factor)
- ATXN2L (ataxin 2 like)
- BAD (BCL2 associated agonist of cell death)
- BECN1 (beclin 1)
- BLTP1 (bridge-like lipid transfer protein family member 1)
- C2 (complement C2)
- CA5BP1 (carbonic anhydrase 5B pseudogene 1)
- CACNB2 (calcium voltage-gated channel auxiliary subunit beta 2)
- CBX8 (chromobox 8)
- CDC16 (cell division cycle 16)
- CDC25A (cell division cycle 25A)
- CDC42EP4 (CDC42 effector protein 4)
- CDK7 (cyclin dependent kinase 7)
- CDKN2A (cyclin dependent kinase inhibitor 2A)
- CEBPZ (CCAAT enhancer binding protein zeta)
- CENPC (centromere protein C)
- CFAP68 (cilia and flagella associated protein 68)
- CFLAR (CASP8 and FADD like apoptosis regulator)
- CHEK1 (checkpoint kinase 1)
- CLEC1B (C-type lectin domain family 1 member B)
- CLEC7A (C-type lectin domain containing 7A)
- CMPK1 (cytidine/uridine monophosphate kinase 1)
- CNOT4 (CCR4-NOT transcription complex subunit 4)
- CNOT6 (CCR4-NOT transcription complex subunit 6)
- COIL (coilin)
- COL4A3 (collagen type IV alpha 3 chain)
- COPS7B (COP9 signalosome subunit 7B)
- COPS8 (COP9 signalosome subunit 8)
- CRIPT (CXXC repeat containing interactor of PDZ3 domain)
- CTBP2 (C-terminal binding protein 2)
- CTSE (cathepsin E)
- CUL4B (cullin 4B)
- DHFR (dihydrofolate reductase)
- DNMT1 (DNA methyltransferase 1)
- DRAP1 (DR1 associated protein 1)
- EAF2 (ELL associated factor 2)
- EIF3H (eukaryotic translation initiation factor 3 subunit H)
- EML3 (EMAP like 3)
- ENOPH1 (enolase-phosphatase 1)
- ESRRA (estrogen related receptor alpha)
- EVPL (envoplakin)
- FANCI (FA complementation group I)
- FASTKD5 (FASTK mitochondrial RNA regulator 5)
- FBXO40 (F-box protein 40)
- FERMT2 (FERM domain containing kindlin 2)
- FKBP14 (FKBP prolyl isomerase 14)
- FYN (FYN proto-oncogene, Src family tyrosine kinase)
- GATA3 (GATA binding protein 3)
- GNPAT (glyceronephosphate O-acyltransferase)
- GRK3 (G protein-coupled receptor kinase 3)
- H2BC8 (H2B clustered histone 8)
- HBB (hemoglobin subunit beta)
- IGF2R (insulin like growth factor 2 receptor)
- IGFBP3 (insulin like growth factor binding protein 3)
- IGHM (immunoglobulin heavy constant mu)
- LMX1B (LIM homeobox transcription factor 1 beta)
- MPZL1 (myelin protein zero like 1)
- MYCBP2 (MYC binding protein 2)
- NALF2 (NALCN channel auxiliary factor 2)
- NAXD (NAD(P)HX dehydratase)
- NIPSNAP1 (nipsnap homolog 1)
- NPM1 (nucleophosmin 1)
- NRG1 (neuregulin 1)
- NRXN2 (neurexin 2)
- NUDT21 (nudix hydrolase 21)
- PCBD1 (pterin-4 alpha-carbinolamine dehydratase 1)
- PCLAF (PCNA clamp associated factor)
- PIK3C2B (phosphatidylinositol-4-phosphate 3-kinase catalytic subunit type 2 beta)
- PIK3R3 (phosphoinositide-3-kinase regulatory subunit 3)
- PREPL (prolyl endopeptidase like)
- PWP1 (PWP1 homolog, endonuclein)
- RAD9A (RAD9 checkpoint clamp component A)
- RIGI (RNA sensor RIG-I)
- SFRP1 (secreted frizzled related protein 1)
- SLC25A13 (solute carrier family 25 member 13)
- SMAD3 (SMAD family member 3)
- STK38 (serine/threonine kinase 38)
- STMN1 (stathmin 1)
- STX4 (syntaxin 4)
- TAOK2 (TAO kinase 2)
- TCF12 (transcription factor 12)
- TMEM109 (transmembrane protein 109)
- TXNRD1 (thioredoxin reductase 1)
- UBR7 (ubiquitin protein ligase E3 component n-recognin 7)
- USP7 (ubiquitin specific peptidase 7)
- WASF3 (WASP family member 3)
- WASHC3 (WASH complex subunit 3)
- ZNF329 (zinc finger protein 329)
- ZNF821 (zinc finger protein 821)
